# GSE89154 1 V 3 PROSCILLARIDIN HUMAN

Organism: Homo sapiens
Source: Enrichr library RummaGEO DrugPerturbations 2025
Set type: genes differentially expressed after treatment with a drug or compound
Resource: https://rummageo.com/

Up-regulated or higher (569):
RNF122, FUCA2, SNRPB, MGAM, ACTA1, DSCAM, DUSP4, HAP1, TINAGL1, ERRFI1, ANXA5, EMC7, SAR1A, PPM1D, TAGLN2, HBP1, TIMP2, SDCBP, RAET1L, TMED7-TICAM2, ZBTB11, PRDX1, BCL10, MED17, CLEC10A,
FOSB, SMOC2, EAF1, SEC24A, CIMIP2A, BTN2A1, ETS1, SGK3, OVGP1, FNIP1, IER2, ZFR2, NID2, EIF4H, MYLIP, CRYBA1, DRC11L, C19orf38, KIF17, PKLR, SLC25A3, ARF4, NXF1, KLHL15, NRXN2,
NCS1, TREML4, CPEB4, ADAM9, CTNNA1, PPP2CB, EPAS1, PKD1L1, HTATIP2, YRDC, PCDHB16, FABP12, PPP1R15A, MYL12A, ABCC2, FAM168B, LATS2, MGAM2, H3-3B, SLC10A1, FZR1, SDSL, DIPK2A, PIWIL2, CDKN2B,
DLL1, ZBTB10, CLDND1, CCNT1, HNRNPK, RANBP6, FEM1C, ITGAM, CHMP2B, AK6, DNAH2, RYBP, LASP1, DYNLL1, SREK1IP1, PPY, DHX34, ZNF622, PLAUR, RNASE7, IL32, TMEM38A, CPNE5, CTNNB1, USP38,
CPEB2, ABRACL, CFTR, ENAM, JARID2, MXD1, ATG12, POTEI, NUFIP2, ULBP2, TSC22D3, AHSA1, YTHDF2, PTGR1, HIVEP1, UBQLN1, MAP2K1, GPR75, CLU, VAPA, GLS2, UPP1, SLC2A12, PSMB1, CEP44,
SLFN12L, KANSL2, TBC1D15, NCOA4, GPR137B, RAB21, DNHD1, SPDYA, CREBRF, AKIRIN2, IST1, PGA4, SSR3, APLP2, UBE2H, ATP1A4, ELOC, ATP5F1B, NPR2, CAVIN1, CHRNA4, CD63, RNF10, PLEKHA6, TNRC6A,
TMEM236, RBM39, TEAD1, INIP, SNX16, GOLGA7, GMNN, RNF19A, NAT8, MAP1LC3B2, GNAS, CBL, ANXA2, CNN3, KDM5B, IFFO2, ZNF608, SLC3A2, CLDN6, PHF24, PTPRH, PUM1, GPR157, SEMA4A, TAF13,
NLRP9, GADD45B, ATP6V1A, ITGAL, STIP1, IGFBP6, DLX2, DDX3X, FBXO33, HIVEP2, KCNN1, SURF4, ARC, PKDREJ, KIDINS220, ITGA9, PAPLN, ITGB7, AHNAK, SCML1, CD55, MPZL3, DUSP14, PTAFR, APOA1,
MKRN1, RRP8, IL17F, CDKN1C, AGFG1, FKBP14, CFAP45, SERPINB9, EIF3I, SEM1, TRPV1, CHMP5, ZNF34, SPOCK2, MRPS6, HEG1, TRIB1, SLC38A2, TNF, CHKA, PAIP2, TIMM17A, TMEM91, FXR1, KLHL11,
ATG16L1, LAMA2, TUFT1, KLK6, JPT1, FOXN2, NFATC2, RAB10, SERPINE2, WLS, C1S, APPBP2, ITGA10, SEC61B, RMND5A, OGA, SPINK8, YWHAE, MICA, TUBA1B, ZNF674, ACTL6B, SNAI1, OSTM1, ASB10,
ATP6V1C1, LRRC8A, MAPRE1, HNRNPH1, FGD5, C1orf162, ATP6V0E1, CCN2, CA5A, CYLD, ADIPOR2, FAU, OSER1, YTHDC1, COQ10B, GNLY, MOB1A, TNNC1, CLTC, MAFF, CLK4, CEP20, TBX21, BCL6, PSMB7,
HEXIM1, KCNJ4, GTF2B, PEA15, YWHAZ, POMC, GPAT3, NOCT, ZNF410, SLC17A8, MEX3C, ETF1, C20orf173, MMP17, OAZ1, CACNA1B, KIF5A, DDX39B, PLA2G12B, NPHS1, KLRD1, SKA2, KLB, PFDN2, CLCN3,
TENT5C, PCMT1, AP1G1, AQP3, G3BP2, PMEPA1, CCDC121, TNFRSF10D, POLG2, CD4, RAB5IF, YBX1, DNAH17, AREG, SPAG9, TEX54, PRKCI, SORBS1, SYAP1, NME1-NME2, SGMS2, BAG3, EPHA4, SPTY2D1, CELF5,
HYPK, GAN, CNTF, PPP2R3A, DUSP16, SNRPC, NEB, GDF5, C6orf15, RNF152, ADAMTS3, MUC13, FRMD3, MED27, UBE2D3, TMSB10, PRSS38, TVP23B, CLTA, DNAJA1, QRICH1, VAMP1, ARF1, ATP6V1G1, DNAJC8,
DNAJB4, MYL6, MGME1, LAIR2, SLC2A9, CFAP251, HRNR, HLA-B, JUN, IL6R, SDC4, TMBIM6, BTG3, ARCN1, CDC42, SERINC1, YWHAG, UBE2L3, MAD2L1BP, WDR47, TRIM31, RTN3, MYBPC3, GOLGA7B, ENO3,
RYR1, TUBA1A, SDC2, HSPH1, GCGR, ABI1, GPR156, ATP6V0A1, UBE2A, TBX3, ARL10, ASB2, ZC3HAV1, DUOX2, FGFR1OP2, MGST3, CSNK1A1, TRIM40, DDX17, PPP2CA, PALS1, KPNA7, ARL14, TRIM72, TGFBR3,
GALP, TRPV3, LAG3, CTNNAL1, FAM20A, SELENOK, LAMB3, FUNDC2, NCEH1, PPP2R2D, RBBP5, TXNRD1, GPNMB, AIFM2, MTNR1A, SLC31A1, PROZ, LASP1NB, ATP1B3, EZR, CCT4, CBX4, GATA2, TUBB2A, KPNA2,
HSP90AB1, PRDM2, CD19, SRFBP1, COTL1, NPIPB13, MRPL40, AVIL, TIMP1, YWHAQ, HBEGF, COLEC11, CFB, TXNL4B, RPN1, FBXW10B, ZNF335, HMOX1, MRPL32, BEST1, OVOL1, NANOS1, SLC45A4, DDR2, NHS,
SLC25A25, NCKAP1L, CREB5, UBAP1, KLHL24, HSH2D, CATSPERG, LAPTM4A, VANGL2, GABARAPL1, FBXO32, CFAP20, ARHGAP26, WDR44, NUP58, ECEL1, CITED2, THAP1, CDKN2D, GADD45A, GDNF, PCF11, SLC6A6, HMGCS1, SRRT,
PIP5K1A, CCDC163, RIOK3, HOXC6, RRAGC, PSMC2, SPSB1, CEMIP2, TUBA1C, TM6SF2, SOD1, MICB, CREM, RBBP6, LAMC1, PLEKHB2, DCP1A, GOLT1A, SMU1, KHDC4, GON4L, ELAVL3, ATP5MG, ZNF143, FOS,
GADD45G, EPB41L2, GCH1, BACH2, RND1, AFF4, ABHD5, MSH4, DUSP12, TLCD2, DDX6, CASS4, ARL4D, CHRFAM7A, LAMP2, STX3, RNF103, ADM, IKZF3, SOD2, DNAJB6, MYH10, FBXL3, SATB2, ZNF483,
PRNP, MAP1LC3B, JMJD6, EMP1, CCN3, IRAK2, PDZD4, TNFAIP3, ABL2, TUB, SPACDR, AMHR2, PLS3, TTC21A, CCDC62, SLC8A2, DENND5A, POMP, INSIG1, SPAG1, GNG5, ZSWIM6, NR4A3, CMYA5, SOCS3,
DOCK3, C2orf92, REEP5, SLC22A10, RBM18, PRODH2, KDM6A, TRIM5, ARL6IP1, CNBP, PPM1K, NKIRAS1, PYGM, LEFTY2, ZEB1, PRSS23, TERF2IP, RPS9, ZNF75A

Down-regulated or lower (1926):
NTPCR, TOMM70, URB2, RBFA, SCAMP2, PKP2, ANAPC15, SEL1L, ABRAXAS1, CILK1, MPHOSPH6, APPL2, CXXC5, SAAL1, ZYG11B, BBS2, TCHP, GALNT6, NEURL1B, LRRC41, NSMCE1, VTI1B, CEP97, GMCL1, CARD8,
TRAP1, TMEM243, GNPAT, CD36, SMIM13, RMND5B, CHMP7, RGPD1, ELMOD2, NOL7, PCYT1A, DCBLD1, GSTK1, MBD4, SLC44A1, RAB28, ATG13, NUBPL, ZC3H14, SLC40A1, TNFRSF19, EFR3B, NCAPD3, COX7A2L, PEF1,
BOD1, KDM7A, TMEM127, AP1S1, XXYLT1, RMI2, FBXO25, SORT1, PSD4, CABIN1, PIGC, SENP1, WDR59, CCDC50, BCL2L2, COPG1, DCAF10, WDR70, SNRPD2, VPS41, ELOVL6, SNUPN, RNF43, DKC1, RNF5,
TMEM18, POLA2, CDKN2C, CREBL2, COG4, FAM217B, MACROH2A1, NCAPH, OAS3, RAB8A, IFT140, SPOPL, HMGN2, TSEN2, CAMK1D, NSUN7, SEC22C, POGLUT1, SLC25A24, POT1, PDE4B, TRIM2, RPA3, KIAA1549, DCAKD,
TPGS2, DLAT, TMEM106C, GTF3A, TRPC4AP, AP1AR, HOXB9, LRIG1, NF2, FXN, SNX19, CRYL1, HCFC2, ZDHHC3, CAB39, HNRNPR, POP5, ZFYVE9, DCAF16, TMEM106B, PGAP2, BSPRY, APEX2, HPGD, CS,
PSMG4, EXOC4, TSPAN2, QTRT2, SNX12, NCOA7, SLC1A4, DFFB, LDLRAP1, HSDL1, PIP4K2A, ZNF496, ZNF639, TIA1, RETSAT, CDC16, SCMH1, ZMAT2, CFAP97, PDXDC1, SETD7, SKIC3, SETD6, ZDHHC4, RHNO1,
BUD13, ARL5A, SLC35D4, NUP205, CSRP1, RBAK-RBAKDN, GLOD4, JPT2, RSPH3, FAABTP, NDC1, SPIN2B, CCDC25, ARL14EP, CENPO, PAICS, YEATS2, VIPR1, DPP3, HMGN3, EMC1, AVEN, SCD, ZBTB25, CEP78,
MAP3K20, POLDIP2, TTLL4, DDX56, SSRP1, MPZL1, AARS1, PEX2, RPP25L, FOXRED2, MTERF4, ZBED2, PDHA1, TLCD3A, STEAP3, PGAP4, ADGRA3, FGD3, DBNDD2, LTA4H, DHRS4, GPAT4, SKA1, UNC13B, ATP11A,
RUVBL1, CDKN3, VPS16, FAAH2, MFSD6, TMEM164, AHCY, SP3, HIBADH, GIT2, GTPBP4, COQ2, PDAP1, SLC17A5, TBC1D9B, WWOX, FGFR2, CCDC88C, TOMM6, ANKRD27, ZBTB39, MRPL11, TCF19, PRRC1, GRHL2,
SLC30A6, UFSP2, HIBCH, ATL3, CPT2, GIGYF2, ZXDC, CD99L2, WRNIP1, KHK, EZH1, NFU1, EXOSC5, RBCK1, SARS1, MSH6, SLC35F6, OTULINL, UBE2D4, ENDOD1, PET117, PITPNC1, NDUFS1, DYRK2, TACR1,
HILPDA, PCBD2, LANCL1, TBC1D14, SYT1, SPTLC2, MIA3, SYNGAP1, RAB18, MRPL40, LPGAT1, VSNL1, DUSP18, MACROD2, UBAC1, DICER1, HARS1, CASD1, NEIL2, SELENOH, RNF170, FZD5, AKAP3, ZDHHC16, BLVRA,
VSIG10, KRIT1, PSIP1, ZBED4, TAF5L, LSM6, FANCI, GSTO1, H2AC14, GTF2A1, EI24, MTHFSD, ENTPD7, SLC5A6, CES2, PA2G4, DUS2, INPP5B, ZNF740, ZBED5, PUS7L, HSDL2, CLCN5, ACBD5, TMEM62,
CDCA3, FYN, EDF1, MKKS, SVIP, SUDS3, UXT, MTMR4, TCEAL4, HSD17B4, MBTPS1, GPRIN1, ARFIP1, PRDX3, ENO2, DARS2, MSI2, LARS1, ZWINT, NDP, STX2, POLR1A, DNAJA3, EEF2K, GFUS,
INTS10, H6PD, NME6, NCBP3, MRPL55, PARVA, IL20RA, MRPS7, VPS50, GLIPR2, SPTSSB, CTNNBIP1, ARMCX5, AGPAT3, GATB, LRP8, BTN3A2, ADO, MTMR2, POLR2D, COPS7A, ZSWIM1, ACTR10, KCTD15, ARFGAP2,
ZDHHC5, SLC30A5, KCNE3, LDHD, RNFT2, RO60, MYCBP2, DSN1, MTX1, SRP72, BBX, RMDN1, PRNP, IFT54, KLHDC8A, EMP2, IMPACT, MARS2, MLLT3, TADA2A, TXNDC5, RAPGEF1, SNRPA, HMGCL, AKR1B10,
RFXANK, MRPS16, DOK4, MRPL17, SLC39A11, ACADSB, UBE3B, ITGAV, DGKA, NBPF3, H2AC21, COG8, HOXB7, ERI3, NAA20, PICK1, RRAGB, WDR76, SLC35D2, STX7, H2BC5, RAB11FIP2, NELFE, NECTIN4, FIGNL1,
RWDD3, E2F7, NVL, HOOK1, ALG1, AREL1, ZNF704, AKAP1, RAB27B, CUL5, NMI, SMARCD1, XPO5, HMGB2, CDC42SE2, EXD2, ZNF514, PABIR1, FHIP2A, GINS3, MTFR1, CEMIP, UBQLN4, SKAP2, PWP1,
H2AC7, MBOAT1, PDCD2, MARCHF8, RPUSD4, STIM1, RIC8A, NOP14, DPEP2, UBAC2, FAM149A, ARFGEF2, ANAPC5, MYO5C, MAP7D3, CIPC, ALDH18A1, COL17A1, PIR, USP40, STX6, DUT, PAQR3, INAFM2, QNG1,
MRPS18A, RNASE4, GOLIM4, BCKDHB, DNAJC14, DIS3L, CSNK2B, TBL2, MTMR6, CASP6, C19orf12, PLCH1, PRMT5, SAP30L, PARP1, VRK2, TXLNA, SAPCD2, MARCHF6, NDUFB10, POLR3B, AIF1L, DYRK4, GSTO2, TOMM22,
MYB, IFIT2, RNF8, NONO, UBE2J1, MRPL15, HOXB8, YIPF3, AKR1A1, NOTCH2, RORA, AGBL5, SCRN3, POC1A, AZIN1, FBXL4, LIMCH1, ALG11, RABIF, EPHX2, IFT122, CKAP4, NRAS, MPP3, CALD1,
MCM4, PLIN4, LNPK, TMC5, EARS2, MAIP1, MTA3, STYX, TRIB3, CYB561D1, TSTD1, ALDH9A1, H2BC4, RAB3GAP2, CRACD, FOXRED1, CHAF1B, DDB1, ANKRD49, TTC31, STBD1, TMBIM4, PI4K2B, VPS26B, SLC35E1,
LRRC59, NUP43, SYNGR2, BTF3L4, MRPS26, RP9, PRUNE1, LYSET, URM1, DTD1, CLDN7, MRPL49, ACTR3, BMAL2, RUFY1, ABCF2, ABHD15, PCLAF, C4orf46, EIF3K, THRAP3, SLC49A4, TNFRSF1A, ALG6, ZNF678,
RBBP7, DENND11, APPL1, PHB1, FKTN, PEX19, ZNF436, ATP8B1, PSMB8, CHURC1, MTHFD1, DOCK9, ANAPC16, SLC35B4, IFNAR2, KIF3A, SMARCC1, VKORC1, PRELID3B, RHOQ, HERC2, TXNDC15, SLC12A2, UNC119, VIPAS39,
ELOVL1, COA3, TRIM32, CCNA2, ATP6V0A2, RASA3, SYS1, CYB5R5, HEMK2, HNRNPU, ZNF202, ARPC4-TTLL3, DMAC2L, DHX57, RASGRP1, DNAAF2, BMPR2, PLOD1, PFKM, SMIM7, DDX49, ZBTB7C, XPO7, TIMELESS, AUH,
PIGK, ZNF629, MLXIPL, MPPE1, REXO4, ZDHHC17, IVD, RAB11A, PNMA2, SGK3, NT5C3B, DIXDC1, ALDH7A1, TSTD2, METAP1, ZPR1, SKAP1, SLC35E2B, DTD2, MYO1D, DNAJC10, GPALPP1, DCAF8, TMEM63B, ACVR1B,
ESD, MSL3B, CRISPLD2, DHX33, SLC35G1, ABLIM1, PRDM4, TMED8, FAM199X, EEF1AKMT2, HOMEZ, MRPS14, ATRAID, DDX50, FERMT1, COX14, MED19, GLCE, TMEM254, RNASEH1, TOP2B, ARHGEF12, UBE2G2, ERBB3, SORBS2,
GOSR2, TSHZ1, CBX1, B4GAT1, HDDC2, APOBEC3C, VPS39, FBXO45, LOXL3, ZNHIT6, H2BC17, RBMX2, MMUT, TSEN15, ACBD6, PMPCB, HDAC3, LDAF1, NMRAL1, EVA1C, DCAF17, TRAF3IP2, NT5C2, SMAD5, ANGEL2,
CGREF1, BMPR1A, RWDD4, KNOP1, SMYD5, CEP85, CDK5RAP3, ZSCAN29, MRPL16, TPD52, TTC19, MREG, DCAF1, IFT22, VEZT, KATNBL1, ZNF416, SMARCD2, KLHL12, NADSYN1, CLPB, B4GALT4, NUF2, LRRC8D, NOB1,
CDC37L1, DCLRE1B, ARTN, PRR15L, MCPH1, PARK7, KNSTRN, PTPN4, C11orf98, RAB33B, ALG5, AHCYL1, EFL1, CMTR1, ALDH6A1, KIF21A, VPS4A, PECR, ANAPC7, C2CD5, ELAC1, MRPL24, TRMT2B, ERV3-1, PARD3B,
DTYMK, CD226, COG6, ZKSCAN2, NSMAF, PSRC1, BIVM, FBH1, SRD5A3, ZDHHC13, RCBTB1, THADA, EIF3C, SLC1A5, MPC1, FNDC3A, VANGL1, VWA2, CAMKK2, ZNF12, CROT, ATP6V0E2, NUDCD3, TIMM10B, INPP4A,
HEATR3, MRPL43, SCFD2, ERLEC1, METTL16, ZBTB33, ASB7, CEP89, TMEM128, APEX1, EXOSC2, LSM14B, MAD2L1, RAB3GAP1, CLPTM1L, CTPS1, TMTC4, ATXN7L3B, SRSF6, CNDP2, NUP107, TMLHE, SENP3, ZNF33B, CLIC1,
DCTD, CUL4A, COQ9, CPSF4, ACTR1B, NHP2, VEPH1, CPSF3, KANSL1, ZDHHC23, ZNF248, AMACR, SLC27A2, NCAPG, C5orf24, MIGA1, RER1, NLN, ZNF655, BTBD3, ATP5ME, TRIM21, PLAA, TRIOBP, ZNF3,
ERAP2, BDH1, PDS5A, CALU, TBC1D20, SAXO6, AADAT, ZMAT3, RAD51D, ICMT, NUDT16, CCNF, STYXL1, KAT5, DCTN1, DDX19A, GPR160, ESCO2, TMUB2, GPD1L, HNF4G, RNF128, LANCL2, CYBC1, ZNF185,
FNIP2, SMARCE1, UCHL5, DNAJC9, CANT1, PDGFA, THSD4, DDX42, ANXA7, NAT10, RPS19BP1, RAB25, FYCO1, EXTL2, SLC2A1, CDAN1, ESRP1, TMCO4, ZNF511, ARL6, OXA1L, CD2AP, POLR2I, PBK, IKBKG,
ATP9A, ABHD2, SCCPDH, OXCT1, DCTPP1, RIOX1, HPS4, PITPNA, LSM2, FTO, NOP9, RNF6, COPZ1, HAUS4, NUB1, SIL1, NSUN4, PGM1, GALNT15, SYNJ2BP, TSPAN3, NLRP2B, ZBTB26, RPL7L1, SESTD1,
VTI1A, WASHC5, WDR5, AGPAT5, POP7, RPP40, SMARCC2, DGLUCY, LSM12, GMPR2, PGGT1B, KIF3B, ASS1, PXYLP1, NDUFA5, DMAC1, PIK3C2B, PKP4, SEMA4F, ACP6, UNG, EXOSC7, MCM3, EFTUD2, CSTF1,
FAM89A, POLD3, COIL, HSPA12A, NEU3, GTF3C2, COA4, CRYZL1, H1-4, MAPKAPK3, HADH, PLEKHJ1, SFT2D2, TMF1, SAMM50, THOC1, CDC42BPB, NECAP2, ACACA, APEH, ADAT2, NKAPD1, SNAP47, SLC7A1, GLG1,
RPE, PSPH, GTF3C6, ABCB10, CARNMT1, CKAP2, CDK5RAP2, TMEM170B, ABCA3, RNF34, AP5M1, TTF2, LAP3, OSBPL11, DUSP22, MGAT4B, TTC38, LMNB1, PAM16, FANCC, ZDHHC9, PHB2, UGT8, MRPS25, EXOC2,
PCK2, RNF130, ROBO1, SERPINB6, POFUT1, PTPN9, USP4, USP13, NGLY1, SLC25A28, H2AC20, MTRR, RUSF1, GEMIN2, VPS25, TAF15, ASDURF, TMEM181, PSMD8, UNC119B, MAGEF1, DELE1, IFI27L2, PRKCSH, HMGXB4,
HEBP2, DESI2, BCL2L1, MAP3K5, RANBP3, GCFC2, MAP3K7, H2AC6, POLR3E, LSM11, CYB5R1, PAFAH1B2, CDC42SE1, TIMM50, CHCHD6, AFG3L2, SLC25A12, LYRM2, BAMBI, DDX11, ZMYND19, PPP2R1B, GRHL3, POLL, KLHL27,
IMMT, P3H4, HLCS, RRP7A, ZNF770, CMBL, IQGAP1, COA1, NNT, RABEPK, NEDD1, SMARCD3, INTS14, CDCA7, GUF1, CDK2, YIPF6, TCAIM, PTGER2, ZBTB3, COMMD2, TP53RK, AASDHPPT, LIF, DPYSL2,
TMTC3, CTSB, MRPL23, AK2, SMIM12, FECH, BTBD7, DDX27, C1orf21, H3C7, B3GNT2, GPR15, PLA2G12A, RCN1, ZNF627, EIF2AK4, E2F8, CMTM4, ADAM10, PLEKHA1, TMA16, FDPS, EHF, ADAM19, PTGFRN,
CIRBP, TNIP1, PARP3, PTPRU, RNF14, NCOA2, COQ4, GID4, TMEM230, BCAT2, IFRD2, CEP104, ETV7, SMAGP, ATXN7L3, CIAPIN1, AIMP2, FBXO9, KAT14, BIRC5, PCDHB11, CLCC1, GOLM2, TCOF1, TEX261,
MCM6, MAVS, CCNB2, SEPTIN8, SNTB1, ZNF133, NSMCE4A, STK4, WDR12, TLR3, MRPL58, MT2A, SUPT16H, VPS29, FAM168A, MRPL9, NOA1, CORO2A, NHLRC2, GTF2H3, MCM3AP, TARS2, TFIP11, GPBP1L1, MRPS10,
MT1F, NAA35, WDR54, NDRG3, NKD1, STEAP2, POGK, ABHD17C, DUSP12, IMMP2L, ZNF749, FAM219B, SLC25A19, ANKFY1, STXBP6, RBL2, SIGMAR1, COQ7, ITPRIPL2, GDAP1, CARHSP1, TMEM184C, MCU, H1-2, COX15,
ERAP1, USP30, STRIP1, NSF, CKLF, ATP5MC1, CARMIL1, TERF1, DTL, CARS1, SH3PXD2B, P2RY2, PDHB, TUBGCP2, TMED10, GPR161, SNX13, WDR7, FIS1, GLDN, TRAPPC2, ZBTB24, BDH2, IARS2, AGGF1,
SCAMP1, PPIP5K2, GRIPAP1, TOM1L1, COPS6, EXOC1, PWP2, ENOX2, POGLUT3, GATD1, TFDP1, KLHL9, CCNDBP1, CYTH3, DUSP11, SGPP2, KRTCAP2, NLE1, DPCD, RCOR1, MFAP3, TM2D3, RNF144A, GALNT11, XYLB,
CUX1, PTPRG, PIGW, DGCR8, SCARB2, CDCP1, JAK1, EPHX4, PPFIA1, LAMP3, CYFIP2, DHFR2, KIF13A, ZNF74, ZDHHC2, MYO19, RAN, HDGF, ANAPC4, EDEM3, BRD3OS, ITCH, PHKA1, SH2B3, CYREN,
UBE2E3, SERINC3, CISD1, FOXQ1, SSH1, BCAP29, LIAT1, BRD9, NXPE3, PSMC5, H2AC11, MGAT5, YEATS4, SHFL, ATMIN, MRPS27, TRAPPC11, DNPEP, C1orf115, C9orf78, GPSM2, SNX10, EIF4EBP1, HRNR, EBNA1BP2,
PM20D1, NIN, TOMM40L, INTS3, DIP2A, PGM2, LDAH, ACVR2B, RETREG2, DEPDC1B, HNRNPL, UBL7, HAX1, SEL1L3, RIOX2, FGFBP1, ADSL, LARS2, MTARC1, UCK2, EIF2S3, H4C15, TYW3, WDCP, PTDSS1,
NR2C2, MCMBP, POGLUT2, NCAPD2, FBXO34, MYCBP, IPO9, EFCAB14, SCOC, DNAJC13, BACE1, FEN1, TMEM69, ALG9, AKIP1, TUBE1, RRP36, TOPBP1, SORL1, PEX11B, GALNT3, MED8, TANC1, PPIL1, FUCA1,
PLEKHA8, SNRNP48, AGO1, RAB29, VKORC1L1, SLX4IP, RFC5, MAPK9, AP3M2, RTKN, RAB19, RDH13, REPS1, CINP, EIF2AK1, H2BC11, CIAO2A, POLR1B, ZNF512, CUEDC2, PARP12, DCLRE1A, SRI, OTULIN, EIF2D,
C12orf76, TGIF2, PRR13, PDE7A, PRKAB1, KLHL36, OSBPL1A, HMGN4, KLHDC2, SHROOM3, SMAD9, EXOC5, SQLE, IMP4, MRGBP, MARCHF2, MANEA, ANKS6, ADPRS, DBNL, PPFIBP1, CETN2, DNAJC18, MRS2, ISCA2,
PHC1, STRIP2, PSMG1, LRR1, SYK, ALCAM, ARHGAP11A, MACC1, DECR1, CDC45, NFATC2IP, ASB8, MTAP, ANKRD44, GALNT12, MAPK13, ZNF33A, ELP2, CCPG1, KIAA0319L, RTL6, SELENOS, TM9SF1, MAPKAPK5, EGFR,
STAMBP, AKR7A2, XPNPEP1, TBC1D7, ABCF2-H2BK1, COMMD9, PRMT2, UBE2L6, TMEM248, PRKX, INTS9, UBP1, PRKD3, ADAM22, PARL, PANK1, NUCKS1, LYPD6, HABP4, SKIC8, AFDN, SLC38A5, GEMIN5, KIF4A, IDH3A,
HJURP, RAB40B, MRPS11, KBTBD11, SAMD5, PIGX, SLC25A38, LYRM7, FMNL3, PLEK2, DEPDC1, DNMT1, PSME3IP1, BCS1L, SLC9B2, USP28, H2BC13, C1R, FAM174B, TM7SF3, DOCK5, PRG2, NDUFA8, UBTD2, PIKFYVE,
BCL2L13, PYM1, CHEK1, STAM2, PXMP4, XK, PARP9, MAPK1, PCBD1, C2orf68, HIP1, MCM9, RNF187, ALAD, NEK9, PBRM1, ZNF544, DHRS7, FKBP5, GGCT, HOXA10, EML4, ARL2BP, DEK, RNF157,
PXMP2, PYGL, PSME3, LMAN2L, SH3D19, WDFY1, SNRNP25, ATP5MC2, ISY1-RAB43, TMEM209, DNAJC24, NEK4, FAN1, KIAA1586, YTHDC2, ZMYND11, DPH5, HGSNAT, NIPAL2, GTF2F2, VPS36, RNF216, PFN2, NHLRC3, PDCD7,
SLC16A9, TMEM237, DCAF4, IMPA2, MRPL57, MLF2, COMMD7, ARL4A, PTPMT1, EFR3A, SLC1A1, ELP6, GINS2, MRPL39, RCAN3, EPS8, ALDH1B1, IFIT5, STRBP, CDCA7L, GLS2, VCF1, LGALS3, GNL3L, CIAO1,
FBXO21, OCRL, SMURF2, IRF6, STARD7, ZFYVE21, ZNF232, ASAP2, CDS2, LRRK1, FAIM, ZNF32, PNKD, MTHFD1L, UPRT, PEBP1, NDUFS2, FAM114A1, UBTF, TMEM223, TRAPPC10, MCRS1, PTPN3, EEF2KMT, CCNY,
RELL1, APBB2, METTL17, ZHX3, CHDH, MEST, NBPF15, PLEKHA2, TINF2, CLINT1, APOL6, TRIM38, FAHD1, NFYB, VMA21, ARSD, RAB5B, MARF1, CCP110, NPM3, BRD7, PHKA2, BUB3, PRKD2, WEE1,
ZFP90, EDAR, TMEM43, DHTKD1, SRRD, ARID2, PSMG3, INTS7, PBX2, ZNF518A, MAP7, STT3A, CDK4, ARMC1, GRHL1, CNPY2, USP6NL, RTF1, DEDD, OXR1, ARHGEF11, RTF2, CAPN2, ARMC8, PLPP6,
DSCC1, IFT56, SEC23IP, RNF20, BMP4, COMMD4, INSIG2, ANXA4, ZNF587B, CTTNBP2NL, MATN2, LONP2, LSM4, CYB5R4, PHGDH, RAB3IP, TMEM14B, IFT43, NAPG, PCMTD2, GINS1, POMGNT1, PPIC, ZNF839, CEP164,
CNOT9, PNPO, WDR77, ENTPD4, BLTP2, PALB2, UMPS, LNPEP, TOR1A, TK2, FZD6, NCSTN, SH3GLB2, MMAB, SEPHS1, PGAM5, ZNF197, ZNF195, PRPF6, TMEM41A, ANXA6, TRUB2, NIPSNAP2, FNBP1L, MAGED2,
METTL1, SUV39H2, UBXN2B, RFC2, COG2, TNFAIP1, ADCK2, ANGEL1, GPATCH4, IPO8, PPP3CB, MTOR, DNAJB12, ANKRD46, GRHPR, SUMO2, MOCS2, PLEKHA3, SMC1A, ERCC8, ISCU, CYP4V2, CEP250, CZIB, ARHGEF37,
FBXW2, ESYT1, ZNF343, ZNF664, ADSS2, TTF1, NOMO2, TUBGCP3, ENPP4, PPP5C, PHF6, GORAB, KLHL42, ALDH1L1, BLOC1S1, MED20, GPN1, ADI1, ZDHHC21, CDC50B, TMOD2, SELENOP, PIGY, SPTBN2, NAA40,
QRSL1, GALNT10, MRPL36, DCTN3, SORD, MSANTD4, EIPR1, UBE3C, TRIM35, GCA, MMD, TMEM177, PEX26, MTFR1L, RIMKLA, TGFBRAP1, CENPA, ZNF318, GNPTAB, RMP64, MIMS2, H2BC15, STT3B, ARMC10, C8orf33,
SNX1, S100PBP, APH1A, PPP1R8, TBC1D2B, NELFCD, PHACTR2, GATD3, USH1C, AXIN2, LRIG3, TLN2, H2BC9, CTSO, TSR1, NIPSNAP1, LAD1, RPP38, PIGV, TEX2, ARL4C, PAIP1, GNAZ, ARL8A, HOXA9,
ZNF181, ERG28, NAGA, PRXL2A, OS9, HHAT, NIPAL3, TATDN2, TMEM214, PTAR1, DBT, TRAK1, ITPK1, C8orf82, NAB2, PSMD4, AGO4, RRM2, POLR1E, PTGR3, PLCB1, SLC25A37, MRPS15, BORCS7, FAM81A,
SCAI, NUDT2, ARL6IP4, SNX4, TRIM8, GPX8, MAP4K3, TSC22D1, ZNF180, PTPRA, EIF6, IL17RD, BRI3BP, SFXN4, ZNF584, SLC9A7, DGAT2, PRMT6, BTN3A3, CHIC1, LRRC42, PCTP, FLAD1, TTPAL, CALCOCO2,
MAT2B, HDAC8, AIG1, CDK5, EXOSC8, CASC3, PAWR, RAD17, NT5DC1, OSGEP, FN3KRP, MAP4K4, NIPAL1, RFC3, C1RL, STXBP5, TBCB, BCLAF1, MCCC2, C6orf62, SND1, MCM10, STRADB, ALKBH2, EXOSC1,
MYC, GK5, JAGN1, FPGT, C5orf15, AKAP13, TMPRSS4, HNF1A, PHF19, RFX5, TMPO, PIGU, WDR11, RBBP9, THG1L, IKBKB, CFDP1, CTDSPL, KRTCAP3, GPATCH11, CLSPN, IFIH1, DHRS7B, MED28, DPY19L3,
SRD5A1, LMBRD2, PYURF, FIG4, ACAD9, CHMP4B, RBSN, DDX1, ARSG, SLC11A2, MAP2K6, MOCOS, CAMK2G, TTC39B, PIMREG, GFOD2, TBC1D30, TRIM27, ABHD12, PRKCD, CPNE3, DTX3L, MTCH2, DCTN2, SACK1F,
PMPCA, PIGN, TMEM98, TRIM16, CREB1, SMIM19, QARS1, MEGF9, CFAP263, KRT16, PPP1R11, ARPIN-AP3S2, MRTO4, ACTR1A, OTUD4, ATPAF1, ENSA, PLSCR1, TRIP13, RTL10, ATP6V1F, TUBB, BLM, KLHL23, SLC35A5,
C2orf72, PANX1, IGSF3, PIGM, IMPDH2, CNOT11, RALGPS2, SHMT2, MTMR1, RDH14, SEPTIN5, ALDH5A1, RPGRIP1L, SAE1, TNS3, BBS4, TBC1D16, LETM1, RNF41, BRMS1L, SQOR, AURKB, RFFL, ATXN3, POLR2M,
SH3YL1, TMEM9B, ASH2L, SMAD1, DHX40, ZNF786, PHETA2, FBXW11, FEZ2, PPCS, THOC5, PDSS1, ZBED1, THUMPD1, ARFIP2, SLC46A3, KIF2C, RNASEH2A, ASB13, MMS19, SLC35F5, NDUFV3, TTC23, DPY19L4, CSRNP3,
BABAM1, RNF135, TDP1, JRKL, ADPGK, DFFA, ARFGEF3, MMS22L, SNX17, PITRM1, ZNF37A, FMNL2, DNAJC11, DMAC2, GTF2I, CPNE2, RSAD1, UBR7, SUCLG1, RHOU, AZIN2, SNAPC3, FZD9, TRAK2, ARB2A,
EIF2B1

Study: GSE89154
